PSH-012
Homo sapiens, Enrichr library LINCS L1000 Chem Pert Consensus Sigs

Set type: genes differentially expressed after treatment with a drug or compound
Resource: https://maayanlab.cloud/sigcom-lincs/#/Download

Up-regulated or higher (241):
ABCA2, ABCG1, ACAA2, ACADL, ACP5, ADCY9, ADH1C, ADH5, ADK, AKR1C3, ALDH8A1, ALOX15B, ANXA4, AP1M2, APBB2, APMAP, APOF, ASNS, ASPN, AVPI1, BCL11A, BHMT, C9, CA12, CA2,
CALM3, CALR, CAPG, CASP10, CBS, CCDC92, CCL18, CCNG2, CCRL2, CDH13, CDK6, CHI3L1, CLDN10, CLDN3, CLIC2, COA1, COMP, CPA3, CPS1, CRHBP, CRNKL1, CRP, CST7, CTSK, CTSS,
CXCL10, CXCL13, CXCL14, CXCL9, CYBRD1, DEPP1, DHRS1, DNAJA3, DSCC1, DSTN, EFHD1, ENPP2, EPCAM, EPS8L2, ESD, ESR1, ETHE1, ETNPPL, EXPH5, F9, FAH, FAM3C, FAP, FARSA, FBLN2,
FBP1, FCGR2B, FCHO1, FCN2, FCN3, FKBP5, FSD1, FXYD5, GAL, GALNT6, GAS6, GBA3, GOT1, GPNMB, GSTM3, GTF3A, GUSB, HAMP, HAO2, HAX1, HMG20B, HOXB2, HOXB6, HPGD, HPRT1,
HSD17B2, HSD17B6, HYAL1, ICA1, ID1, IDO1, IFI30, IFITM1, IL32, INHBA, IRX5, ITGBL1, ITPR3, JCHAIN, KCNJ15, KCNJ16, KRT17, L1CAM, LAGE3, LAP3, LDOC1, LGALS4, LRFN4, LRRC17, LY96,
MAP7, MARCO, MFAP2, MMP2, MMP7, MRPL15, MRPS16, MT1E, MT1F, MT1G, MT1M, MTHFD1, MYBL1, MZB1, NAT2, NCAN, NDRG3, NNMT, NPR3, NR1H3, NUP85, OGT, OXA1L, P2RX5, PCOLCE,
PGGHG, PHGDH, PKP4, PLIN2, PLK1, PLPP3, PLXNA3, POLG2, POLR2I, PPA1, PPP1R3C, PRKX, PRSS21, PSMF1, PTPN3, PTPRCAP, PXMP2, PYCR1, RAB40B, RAP1GDS1, RAPGEF5, RBP4, RGS10, RHOH, RIDA,
RNASEH2A, RNASET2, RND3, RNF115, RPA3, RPL10, RPS6KA1, RRAS2, RRS1, SCARB2, SDC2, SDC4, SDS, SGCB, SHMT1, SIRT3, SLC17A9, SLC1A1, SLC20A1, SLC25A24, SLC38A1, SLCO4A1, SMC1A, SNX5, SOCS1,
SOD2, SOX9, SPIN1, SSR4, SST, STK26, STUB1, SUGCT, SULT1C2, SUPV3L1, TACSTD2, TALDO1, TFR2, TGDS, THY1, TLE1, TMEM106C, TMEM140, TNIP1, TNNT1, TPD52, TPSAB1, TPSB2, TRAF5, TSC22D1,
TSPAN1, TXNDC9, UBL4A, UGP2, VNN1, VOPP1, VPS72, WEE1, ZBED5, ZDHHC4, ZFP36L2, ZNF217, ZNF277, ZNF589, ZNF91, ZNHIT1

Down-regulated or lower (248):
YRDC, KRT13, OGN, PITX1, HLA-B, PSCA, LTF, EP300, TYRP1, GSTA4, KCNN2, PMEL, EPHX1, CYBB, CTSZ, NR2F1, MATN2, PARM1, C7, MEIS2, PTCH1, HMGCS1, MAML1, ADGRG2, MX1,
CNPY3, MAGEA6, FZD7, DEGS1, FCN1, GNG11, TMEM255A, EIF1AY, GNAI1, SOCS6, SF3A1, CLEC11A, DVL3, RASSF2, SORBS1, ITM2A, ZFHX4, CLTC, HIC2, SERPINB2, CPPED1, APOBEC3B, ARG2, KRT15, FLNA,
USP9Y, PEG10, REG3A, DRC9, CEACAM6, ATP6V1D, SNX11, CES1, RCN1, MARCKS, KYNU, ZNF432, KLK13, CASP9, LMO2, TMEM268, MTMR3, SPAG1, PENK, PCTP, CENPF, ALDH1A2, PCDH9, ROBO1, FXR1,
AKAP12, EYA1, PTN, SERPINB6, TUBB6, CLCA4, NR1H2, RPS4Y1, FADS1, KLF2, MFSD1, TMEM100, HLA-DRB1, SLIT2, TPPP3, MALL, CXCL8, LRRFIP1, TGFBR3, CYP4B1, PNMA8A, REG1A, CACNA2D3, RBP1, KCNK3,
NSG1, SLC7A7, KDM5D, OGFRL1, TBC1D9B, RBM47, MAFB, C5AR1, PHIP, OLFM4, S100A9, NACC2, NEK2, MAGEA3, CDH2, ME1, ETV5, DLK1, PEG3, KCTD12, MAGEA12, DAAM1, SYNM, GPATCH8, NID1,
SOAT1, MERTK, CRISP3, SMARCA1, FOSL2, PSMD2, PIR, CAST, HMGN5, TCN1, IDH1, S100A7, TBL1X, PDGFD, KRT5, KRT81, CACNB2, LEF1, SPRR2B, TGFBI, MCAM, IARS2, LYST, HSPA1A, GPC3,
KIF5C, CCR2, IGFBP5, ZEB2, CKAP4, TP63, S100A12, CLGN, EPB41L3, HLA-A, SHCBP1, CSTA, NR4A2, CD14, COL21A1, JMJD6, STEAP1, ALDH3A1, CCDC69, ALDH1A3, GPD1L, WNT4, LPP, PRKD1, ITGAM,
MAB21L2, CSRP2, PHLDA1, CYP1B1, ZNF266, EOGT, CX3CR1, FABP7, NCAM1, CD99, RARRES1, ELOVL5, PDZD2, COL15A1, MDK, RXRA, CRNN, FHOD3, CSF1R, GPM6B, ZNF281, FGFR3, SPINK5, RRP12, XRCC6,
SFRP1, LXN, PRUNE2, CHL1, ZFP36L1, KIF14, CD93, MAF, GNAS, CALD1, DPEP1, SERPINB1, PLAT, NPY, DBN1, SQSTM1, LY6D, CAPN2, AMMECR1, VLDLR, RPS6KC1, COCH, SOBP, VCAN, HMGN3,
PCSK5, SCG2, PRAME, CYP11A1, ASAP1, TBX3, GREB1, STAR, LGR5, HBEGF, DDX3Y, PRKCA, ST3GAL6, SERPINB9, SERINC5, NPTN, SERPINE2, ANXA5, CFD, SRPX, FGG, CD74, RHCG
